# CRCGN017_MCF10A.TP53.M_24H:C07

Organism: Homo sapiens
Source: Harmonizome dataset Carcinogenome Chemical Perturbation Carcinogenicity Signatures
Set type: small molecule perturbation
Association: gene-small molecule perturbation associations by differential expression of gene following small molecule perturbation
Measurement: gene expression by L1000 assay

sr1664 10.0 um perturbation at 24 h in MCF10A.TP53.M (Carcinogenome)

Increased expression (54):
AGR2, ADO, KCTD5, MTHFD2, PCK2, NFKBIE, ASNS, PHGDH, FGFR4, AARS1, IKBKE, SHMT2, AZIN2, OXCT1, TRIB3, ALAS1, CETN3, XPOT, EIF4EBP1, NRBF2, SATB1, GPATCH8, PRKX, CSTF2T, PSAT1,
GCA, PYCR1, CHAC1, TAF7, KRR1, MARS1, HMG20A, CMAS, YEATS4, YARS1, TARS1, DCUN1D4, CCL24, BCOR, DHRS4, GARS1, IL2RG, ZEB2, SLC30A9, TTC33, ZNF410, TOMM34, SARS1, TMEM267, DDIT4,
NAP1L3, PARG, FAM114A2, PRR16

Decreased expression (61):
- PLK1 (polo like kinase 1)
- TARBP1 (tRNA guanosine 2 -O-methyltransferase TARBP1)
- RPIA (ribose 5-phosphate isomerase A)
- DNAJA3 (DnaJ heat shock protein family (Hsp40) member A3)
- KRT14 (keratin 14)
- PCNA (proliferating cell nuclear antigen)
- HEATR1 (HEAT repeat containing 1)
- CRK (CRK proto-oncogene, adaptor protein)
- KLK5 (kallikrein related peptidase 5)
- SNX5 (sorting nexin 5)
- BFAR (bifunctional apoptosis regulator)
- TKT (transketolase)
- SNRPB2 (small nuclear ribonucleoprotein polypeptide B2)
- IDH3B (isocitrate dehydrogenase (NAD(+)) 3 non-catalytic subunit beta)
- CDS2 (CDP-diacylglycerol synthase 2)
- ZNF589 (zinc finger protein 589)
- ATXN2 (ataxin 2)
- ANKRD10 (ankyrin repeat domain 10)
- UNC119 (unc-119 lipid binding chaperone)
- TFCP2L1 (transcription factor CP2 like 1)
- AKR1C3 (aldo-keto reductase family 1 member C3)
- TLK2 (tousled like kinase 2)
- YWHAE (tyrosine 3-monooxygenase/tryptophan 5-monooxygenase activation protein epsilon)
- IPO13 (importin 13)
- AUP1 (AUP1 lipid droplet regulating VLDL assembly factor)
- TMEM59L (transmembrane protein 59 like)
- SNPH (syntaphilin)
- SCN1B (sodium voltage-gated channel beta subunit 1)
- EPHX1 (epoxide hydrolase 1)
- STARD7 (StAR related lipid transfer domain containing 7)
- VPS35L (VPS35 endosomal protein sorting factor like)
- PRRX2 (paired related homeobox 2)
- DPF1 (double PHD fingers 1)
- APMAP (adipocyte plasma membrane associated protein)
- NSFL1C (NSFL1 cofactor)
- GINS1 (GINS complex subunit 1)
- ARMCX2 (armadillo repeat containing X-linked 2)
- ALOX15B (arachidonate 15-lipoxygenase type B)
- BCAS4 (breast carcinoma amplified sequence 4)
- FOLR3 (folate receptor gamma)
- ESF1 (ESF1 nucleolar pre-rRNA processing protein)
- MAVS (mitochondrial antiviral signaling protein)
- AP5S1 (adaptor related protein complex 5 subunit sigma 1)
- NOP56 (NOP56 ribonucleoprotein)
- UBAP2 (ubiquitin associated protein 2)
- SLC17A5 (solute carrier family 17 member 5)
- TESPA1 (thymocyte expressed, positive selection associated 1)
- GSTP1 (glutathione S-transferase pi 1)
- MT1E (metallothionein 1E)
- CCNC (cyclin C)
- PGM5 (phosphoglucomutase 5)
- GATC (glutamyl-tRNA amidotransferase subunit C)
- MRNIP (MRN complex interacting protein)
- DDRGK1 (DDRGK domain containing 1)
- CLDN11 (claudin 11)
- NRN1 (neuritin 1)
- KANK1 (KN motif and ankyrin repeat domains 1)
- AKR1C1 (aldo-keto reductase family 1 member C1)
- MT1M (metallothionein 1M)
- EGLN1 (egl-9 family hypoxia inducible factor 1)
- MPHOSPH8 (M-phase phosphoprotein 8)
